# Ivermectin_SW 1271

Organism: Homo sapiens
Source: Harmonizome dataset Tahoe Therapeutics Tahoe 100M Perturbation Atlas
Set type: drug perturbation
Association: gene-drug perturbation associations by differential expression of gene following drug perturbation
Measurement: gene expression by RNA-seq

Ivermectin perturbation in SW 1271 cell line (Tahoe Therapeutics)

Increased expression (100):
- ERRFI1 (ERBB receptor feedback inhibitor 1)
- FTH1 (ferritin heavy chain 1)
- CCDC88A (coiled-coil and HOOK domain protein 88A)
- DGKD (diacylglycerol kinase delta)
- NCOA6 (nuclear receptor coactivator 6)
- TRA2A (transformer 2 alpha homolog)
- NCEH1 (neutral cholesterol ester hydrolase 1)
- SMYD3 (SET and MYND domain containing 3)
- KMT2E (lysine methyltransferase 2E (inactive))
- IARS1 (isoleucyl-tRNA synthetase 1)
- GFPT1 (glutamine--fructose-6-phosphate transaminase 1)
- ZNF609 (zinc finger protein 609)
- CAPRIN2 (caprin family member 2)
- MSN (moesin)
- SREK1 (splicing regulatory glutamic acid and lysine rich protein 1)
- CHD1 (chromodomain helicase DNA binding protein 1)
- CDK5RAP2 (CDK5 regulatory subunit associated protein 2)
- PNN (pinin, desmosome associated protein)
- EGR1 (early growth response 1)
- ZSWIM6 (zinc finger SWIM-type containing 6)
- MAP1B (microtubule associated protein 1B)
- FMNL2 (formin like 2)
- RTN4 (reticulon 4)
- ITGB1 (integrin subunit beta 1)
- CHD7 (chromodomain helicase DNA binding protein 7)
- UGCG (UDP-glucose ceramide glucosyltransferase)
- MACF1 (microtubule actin crosslinking factor 1)
- YME1L1 (YME1 like 1 ATPase)
- PSME4 (proteasome activator subunit 4)
- ACTN1 (actinin alpha 1)
- AFF4 (ALF transcription elongation factor 4)
- SMAD5 (SMAD family member 5)
- RAB7A (RAB7A, member RAS oncogene family)
- PALM2AKAP2 (PALM2 and AKAP2 fusion)
- ANKRD12 (ankyrin repeat domain 12)
- SLC7A1 (solute carrier family 7 member 1)
- ETF1 (eukaryotic translation termination factor 1)
- PHC3 (polyhomeotic homolog 3)
- MAN2A1 (mannosidase alpha class 2A member 1)
- PPFIA1 (PPFI scaffold protein A1)
- NDRG1 (N-myc downstream regulated 1)
- EIF2AK3 (eukaryotic translation initiation factor 2 alpha kinase 3)
- SASH1 (SAM and SH3 domain containing 1)
- ZBTB1 (zinc finger and BTB domain containing 1)
- TRIO (trio Rho guanine nucleotide exchange factor)
- STAT3 (signal transducer and activator of transcription 3)
- CSNK1A1 (casein kinase 1 alpha 1)
- ELL2 (elongation factor for RNA polymerase II 2)
- USP34 (ubiquitin specific peptidase 34)
- ZC3H11A (zinc finger CCCH-type containing 11A)
- JMY (junction mediating and regulatory protein, p53 cofactor)
- KIAA1328 (KIAA1328)
- OASL (2'-5'-oligoadenylate synthetase like)
- JMJD1C (jumonji domain containing 1C)
- PARP4 (poly(ADP-ribose) polymerase family member 4)
- MRPL3 (mitochondrial ribosomal protein L3)
- ARIH1 (ariadne RBR E3 ubiquitin protein ligase 1)
- PPFIBP1 (PPFIB scaffold protein 1)
- TRPC4AP (transient receptor potential cation channel subfamily C member 4 associated protein)
- MIER1 (MIER1 transcriptional regulator)
- UBXN4 (UBX domain protein 4)
- MAPK14 (mitogen-activated protein kinase 14)
- BICD1 (BICD cargo adaptor 1)
- FAM168A (family with sequence similarity 168 member A)
- MBNL2 (muscleblind like splicing regulator 2)
- HNRNPA1 (heterogeneous nuclear ribonucleoprotein A1)
- EGFR (epidermal growth factor receptor)
- OGT (O-linked N-acetylglucosamine (GlcNAc) transferase)
- CEP250 (centrosomal protein 250)
- AXL (AXL receptor tyrosine kinase)
- PHLDB2 (pleckstrin homology like domain family B member 2)
- LUC7L3 (LUC7 like 3 pre-mRNA splicing factor)
- PRPF3 (pre-mRNA processing factor 3)
- SPAG9 (sperm associated antigen 9)
- PPIL4 (peptidylprolyl isomerase like 4)
- EIF4H (eukaryotic translation initiation factor 4H)
- KPNB1 (karyopherin subunit beta 1)
- PACS1 (phosphofurin acidic cluster sorting protein 1)
- CHCHD3 (coiled-coil-helix-coiled-coil-helix domain containing 3)
- SNX14 (sorting nexin 14)
- SETD5 (SET domain containing 5)
- MED17 (mediator complex subunit 17)
- SRRM1 (serine and arginine repetitive matrix 1)
- NCOA3 (nuclear receptor coactivator 3)
- PAPOLA (poly(A) polymerase alpha)
- GOLGA4 (golgin A4)
- CDC14A (cell division cycle 14A)
- ABTB2 (ankyrin repeat and BTB domain containing 2)
- PRKCE (protein kinase C epsilon)
- TARS3 (threonyl-tRNA synthetase 3)
- POLR2A (RNA polymerase II subunit A)
- TIAL1 (TIA1 cytotoxic granule associated RNA binding protein like 1)
- ZBTB10 (zinc finger and BTB domain containing 10)
- PCNX1 (pecanex 1)
- COG5 (component of oligomeric golgi complex 5)
- GOLGA2 (golgin A2)
- NUP98 (nucleoporin 98 and 96 precursor)
- RBM39 (RNA binding motif protein 39)
- ZBTB38 (zinc finger and BTB domain containing 38)
- DIP2B (DIP2 acetate--CoA ligase B (putative))

Decreased expression (100):
GAPDH, TMSB10, VIM, PTMA, HSP90AA1, UBC, AHNAK, RPS27A, ENO1, RPL23, MT2A, CALM1, HNRNPA2B1, NAP1L1, ANKRD28, TOP2A, RPLP0, NUCKS1, BIRC3, RPL19, RPS8, CALM2, AP2B1, RALY, TM4SF1,
SPTBN1, TPT1, LDHA, RPL26, RPLP1, RPL37A, RPS29, YWHAB, ACTG1, RPLP2, LIMS1, SEMA3A, GNAS, PNRC1, CENPF, AGAP1, HSP90AB1, ARPC2, ATG10, UBE2V2, H3-3B, MKLN1, TRIM56, RPS6, LPP,
RPL27A, RPL37, CCNI, ANLN, HSPA5, RPL32, RPS13, DIAPH3, CELF1, IGFBP3, RNF169, ANXA2, SMC4, EEF2, CALU, FTL, ZBTB20, USP22, SUN1, TUBA1B, CTNNB1, MTPN, RPL35A, POTEF, ARB2A,
ETV6, ERCC6L2, S100A9, RPL31, TBC1D5, LGALS1, MARCKS, SEC11A, FUS, LMNA, YBX1, POMP, RPL12, VDAC1, RPL34, CALR, AVL9, RPS27, RPL5, NAV2, LCORL, MAPKAP1, CTNNA1, KHSRP, MYO9A
